Organism: Homo sapiens
Source: Enrichr library LINCS L1000 Chem Pert Consensus Sigs
Set type: genes differentially expressed after treatment with a drug or compound
Resource: https://maayanlab.cloud/sigcom-lincs/#/Download

Up-regulated or higher (241):
DIO2, STK10, ARB2A, F2RL1, ARG1, ZMAT3, ASCL1, ALOX5AP, RGS4, IPO7, UBXN7, ALDH3A2, FBXO11, ABHD11, TFDP1, S100A12, BEX1, UPK1B, COL4A6, PCLAF, GINS2, TMEM230, PCP4, PFN2, SMARCA1,
CCDC90B, FERMT1, PCID2, TXNDC9, TMX1, SCG5, EIF5, HP, BCHE, DCBLD2, IPO5, UCP2, FBXL12, DLGAP5, GLUL, APBB2, DNMT3A, SPRY2, CYBA, TPM4, HDGFL3, MRPS12, NEBL, PPP4R3A, EPHA3,
PKIA, TCTA, EREG, MARCKS, LOXL2, CXADR, CEACAM8, ELAVL1, POLE2, S100A9, GRIA2, EVI2A, SRSF1, FCGBP, SLC14A1, BNC2, LOX, TEX10, PUDP, SLC2A5, PRTN3, MMP9, PRKX, ARMCX1, ANXA3,
ID4, DOK5, TYRP1, SEC61G, SCAMP1, UGT2B28, PODXL, HMMR, POLR2I, PIGP, LAPTM5, MYCBP, MPO, LAGE3, CPE, RIMBP2, GOLGA8A, POGLUT2, TIMP4, CHCHD7, TIA1, PSMA3, UBL3, ZNF430, AP1S2,
FPR1, TAF9B, IGFBP3, TMEM260, MTHFD1, EIF2S3, TRPS1, MAGEA3, PLP1, KRT7, MPHOSPH6, NUFIP1, GJA1, CRK, MDM2, FOXG1, CSTA, ZDHHC13, MUC16, MMP10, EMX2, AMPD3, CBX1, MS4A3, CNN3,
GATA3, UBE2G2, WASF1, CYP4B1, NPM1, PCSK1, TMEM126B, CLIC4, CCNG1, CHGB, HUS1, NUDT15, ANAPC15, EIF4G1, GPX2, MMP8, SCG2, BTG3, SCD5, SOD2, NIP7, BCL2A1, SLIRP, OXTR, RBBP8,
TMEM47, CHI3L1, SELENOT, GINS1, CD200, MECOM, CKS2, GAP43, F2R, ABCB7, AKIRIN1, CDH2, ZBTB1, ZNF91, SKAP2, SLPI, LTF, CA3, KLF5, OXA1L, GPM6B, CXCL5, UBR7, KCNJ15, PLK1,
FAM107A, S100A2, DIRAS3, GSTZ1, TOX, ATP6V1D, CCDC86, CHL1, CYP24A1, IL11, TFPI2, RYK, NOVA1, ELANE, RSL1D1, MATN2, ORC6, LIG1, RDX, LRRC17, IRS1, AHNAK2, CA12, POLR2K, CYCS,
VSNL1, RIDA, TNFAIP6, RGS1, NDUFB5, MRPL48, UPK3B, NDUFS7, ARMCX2, CCT6A, EXOC5, IFRD2, INSM1, PLOD2, PLS1, ZNF652, ZNF721, LCN2, RHOH, FABP5, ZC2HC1A, NPIPB3, PCNA, TSEN2, ZNF136,
S100A8, KCNK12, ZNF160, ALOX5, CLGN, ETS2, SLC25A14, VRK2, DEFA4, LY6H, MAD2L1, PROM1, CCK, CD79B, GPI, PNN

Down-regulated or lower (243):
A2M, ABCC3, ABHD4, ACP2, ADAM8, ADGRF5, ADH1B, ADO, AFF1, AGR2, AHNAK, AKR7A3, ALDH1A1, ANXA2, APOD, AQP3, ARFGAP3, ARFGEF2, ARHGEF40, ARID1A, ARID4B, ASNS, ASPN, ATF4, ATP1B3,
AVPI1, BAG3, BATF3, BCL2L13, BCR, C1R, C1S, CANT1, CAPN2, CASP8, CAVIN3, CCL5, CD209, CD302, CD3E, CES1, CHD1, CLTC, CNOT4, COL14A1, COL15A1, COL2A1, COMP, CRIP1, CRLF1,
CRYBG1, CST3, CTSA, CTSZ, CYP1B1, DAB2, DEGS1, DENND5A, DGKA, DNAJA3, DNASE1L3, DPP4, DPYSL2, DUSP5, DUSP6, E2F2, EFHD1, EFNA1, EIF1AY, EIF5B, ELN, EMP1, EPHX1, ESYT1, FAM171A1,
FBLN1, FBLN2, FBLN5, FBP1, FBXO28, FEZ1, FKBP11, FKBP4, FMOD, FZD2, GABARAPL1, GABRP, GAS1, GGT1, GLRX, GNE, GOLGB1, GOLM1, GPR107, GPRC5A, GRN, GSTA1, GSTM3, GSTT1, HBB,
HERPUD1, HIP1R, HLA-DQA1, HMOX1, HOXB13, HOXC10, HOXC6, HSP90B1, HSPA6, IDH1, IFI27, IFI6, IGFBP2, IGFBP6, IL32, ISCU, ITGA5, ITGB7, ITGBL1, JAG1, JCHAIN, KDM5D, KLF11, KLF4, KRT18,
LAMB2, LEF1, LGALS1, LGALS2, LMNA, LPIN2, LY6E, MAF, MAOA, MAOB, MAP3K5, MAT2A, MCOLN1, MGP, MMP12, MOCOS, MYBL1, MYH11, NDFIP1, NDRG2, NEDD9, NEMP1, NEO1, NFATC3, NKX3-1,
NOTCH2, NQO2, NR2F2, NUPR1, NVL, OAS2, OSBPL8, OSR2, PACSIN2, PAK1, PCK2, PDGFRA, PDZK1IP1, PEG10, PGAM1, PHF20, PID1, PIEZO1, PIKFYVE, PLEKHA5, PLXNA2, PLXNB2, PMEPA1, PMP22, PNKP,
PRAME, PRELP, PRSS8, PXDC1, RABEP2, RASGRP3, RHOC, RNF19B, ROGDI, RPS4Y1, RTN2, RXRA, S100A10, SDC4, SEC16A, SECISBP2L, SELENBP1, SERPINA5, SERPINB6, SERPINE2, SERTAD2, SFRP4, SFTPA2, SFXN3, SGMS1,
SIDT2, SIX2, SLC12A2, SLC47A1, SLC7A8, SLIT2, SMARCA2, SMCO4, SMPDL3A, SOAT1, SOD3, SORBS2, SORBS3, SPEN, SPINK2, SPON2, SPRED2, STAT4, SVIL, TM9SF3, TMBIM6, TMC5, TMEM131L, TMPRSS2, TMX4,
TNIP1, TPSAB1, TPSB2, TRIM2, TST, TUBB2A, TYMP, UBR4, USP3, VDR, VIM, VTCN1, VWF, WFDC1, WNT5B, WWP2, XBP1, ZEB1

Gene set: Hydrocotarnine
